# AE-36-JB67_10uM

Organism: Homo sapiens
Source: Harmonizome dataset NIBR DRUG-seq U2OS MoA Box Gene Expression Profiles
Set type: drug perturbation
Association: gene-drug perturbation associations by differential expression of gene following drug perturbation
Measurement: gene expression by RNA-seq

Dose=10uM, protein kinase inhibitor H89, Voltage-Gated K(V) Channel Blockers;Protein Kinase B (PKB/Akt) Inhibitors;cAMP-Dependent Protein Kinase (PKA) Inhibitors targeting PRKACA, PRKACB, PRKACG (Novartis, 449241)

Increased expression (89):
- SH3D19 (SH3 domain containing 19)
- FDFT1 (farnesyl-diphosphate farnesyltransferase 1)
- TMSB10 (thymosin beta 10)
- PGK1 (phosphoglycerate kinase 1)
- TIMP1 (TIMP metallopeptidase inhibitor 1)
- SERF2 (small EDRK-rich factor 2)
- RPL13A (ribosomal protein L13a)
- MRPL13 (mitochondrial ribosomal protein L13)
- GPX4 (glutathione peroxidase 4)
- RPL11 (ribosomal protein L11)
- RPS2 (ribosomal protein S2)
- RPL3 (ribosomal protein L3)
- FDPS (farnesyl diphosphate synthase)
- RPL28 (ribosomal protein L28)
- FTH1 (ferritin heavy chain 1)
- DDIT4 (DNA damage inducible transcript 4)
- S100A9 (S100 calcium binding protein A9)
- ABHD14B (abhydrolase domain containing 14B)
- RACK1 (receptor for activated C kinase 1)
- RPL15 (ribosomal protein L15)
- MZT2B (mitotic spindle organizing protein 2B)
- FTL (ferritin light chain)
- MZT2A (mitotic spindle organizing protein 2A)
- RPL4 (ribosomal protein L4)
- HCFC1R1 (host cell factor C1 regulator 1)
- PMEPA1 (prostate transmembrane protein, androgen induced 1)
- DHCR7 (7-dehydrocholesterol reductase)
- TUBA1A (tubulin alpha 1a)
- TNNT1 (troponin T1, slow skeletal type)
- SOAT2 (sterol O-acyltransferase 2)
- EIF3L (eukaryotic translation initiation factor 3 subunit L)
- TNIP1 (TNFAIP3 interacting protein 1)
- HDAC5 (histone deacetylase 5)
- EIF1 (eukaryotic translation initiation factor 1)
- EEF1D (eukaryotic translation elongation factor 1 delta)
- DAD1 (defender against cell death 1)
- LDHA (lactate dehydrogenase A)
- PRDX5 (peroxiredoxin 5)
- RPS8 (ribosomal protein S8)
- RPS18 (ribosomal protein S18)
- NOP53 (NOP53 ribosome biogenesis factor)
- GUK1 (guanylate kinase 1)
- SCD (stearoyl-CoA desaturase)
- GSTP1 (glutathione S-transferase pi 1)
- KRT18 (keratin 18)
- DBI (diazepam binding inhibitor, acyl-CoA binding protein)
- RPL18A (ribosomal protein L18a)
- MVD (mevalonate diphosphate decarboxylase)
- FAM162A (family with sequence similarity 162 member A)
- NPC2 (NPC intracellular cholesterol transporter 2)
- RPS5 (ribosomal protein S5)
- RPS11 (ribosomal protein S11)
- RPSA (ribosomal protein SA)
- MSMO1 (methylsterol monooxygenase 1)
- RPS15A (ribosomal protein S15a)
- RPS4X (ribosomal protein S4 X-linked)
- RPL8 (ribosomal protein L8)
- SLC25A39 (solute carrier family 25 member 39)
- ERG28 (ergosterol biosynthesis 28 homolog)
- RPS19 (ribosomal protein S19)
- REX1BD (required for excision 1-B domain containing)
- SH3BGRL3 (SH3 domain binding glutamate rich protein like 3)
- RPL10A (ribosomal protein L10a)
- MKRN3 (makorin ring finger protein 3)
- ELOB (elongin B)
- S100A11 (S100 calcium binding protein A11)
- RPLP2 (ribosomal protein lateral stalk subunit P2)
- ALDOC (aldolase, fructose-bisphosphate C)
- ITGB5 (integrin subunit beta 5)
- CDK2AP2 (cyclin dependent kinase 2 associated protein 2)
- FAU (FAU ubiquitin like and ribosomal protein S30 fusion)
- MYBPHL (myosin binding protein H like)
- MGST3 (microsomal glutathione S-transferase 3)
- AP1M2 (adaptor related protein complex 1 subunit mu 2)
- MSRB2 (methionine sulfoxide reductase B2)
- RPL19 (ribosomal protein L19)
- RPL7A (ribosomal protein L7a)
- NAXE (NAD(P)HX epimerase)
- RPS9 (ribosomal protein S9)
- CA9 (carbonic anhydrase 9)
- NBEAL1 (neurobeachin like 1)
- CD59 (CD59 molecule (CD59 blood group))
- ALKBH7 (alkB homolog 7, RNA demethylase)
- ZNF76 (zinc finger protein 76)
- RPL23 (ribosomal protein L23)
- TSTD1 (thiosulfate sulfurtransferase like domain containing 1)
- QPRT (quinolinate phosphoribosyltransferase)
- BLOC1S1 (biogenesis of lysosomal organelles complex 1 subunit 1)
- PPP1R14B (protein phosphatase 1 regulatory inhibitor subunit 14B)

Decreased expression (28):
- ACTG1 (actin gamma 1)
- HNRNPA2B1 (heterogeneous nuclear ribonucleoprotein A2/B1)
- HNRNPD (heterogeneous nuclear ribonucleoprotein D)
- TAGLN (transgelin)
- COTL1 (coactosin like F-actin binding protein 1)
- SPIN3 (spindlin family member 3)
- IPO4 (importin 4)
- RBM3 (RNA binding motif protein 3)
- HNRNPAB (heterogeneous nuclear ribonucleoprotein A/B)
- CPA4 (carboxypeptidase A4)
- FKBP4 (FKBP prolyl isomerase 4)
- POTEF (POTE ankyrin domain family member F)
- HSP90AB1 (heat shock protein 90 alpha family class B member 1)
- MCM3 (minichromosome maintenance complex component 3)
- DNAJC8 (DnaJ heat shock protein family (Hsp40) member C8)
- HNRNPC (heterogeneous nuclear ribonucleoprotein C)
- MED10 (mediator complex subunit 10)
- JPT1 (Jupiter microtubule associated homolog 1)
- EIF4A3 (eukaryotic translation initiation factor 4A3)
- FUS (FUS DNA/RNA binding protein)
- SEC14L3 (SEC14 like lipid binding 3)
- UBE2C (ubiquitin conjugating enzyme E2 C)
- CS (citrate synthase)
- RRM2 (ribonucleotide reductase regulatory subunit M2)
- DNAJC5 (DnaJ heat shock protein family (Hsp40) member C5)
- SRSF3 (serine and arginine rich splicing factor 3)
- KRT75 (keratin 75)
- CCT7 (chaperonin containing TCP1 subunit 7)

Link: https://pubchem.ncbi.nlm.nih.gov/compound/449241
